Organism: Homo sapiens
Source: Enrichr library LINCS L1000 Chem Pert
Set type: genes differentially expressed after treatment with a drug or compound
Resource: https://clue.io/

Up-regulated or higher (131):
AFF1, ITM2A, SHC1, LPIN1, FTH1, TENT5A, BNIP3L, PELI1, MPPED2, MYL9, ADIPOR2, CAB39, HSPB8, SLC11A2, TLE1, S100P, SH3BP4, DUSP14, VWA5A, FOXO1, STK26, RNF114, CDKN1A, LRP10, HMGCS1,
TACC2, COL4A5, ZMAT3, SMAD3, EGF, NRCAM, HSPA2, ME1, PDZK1IP1, TXNRD1, H2AC6, FOXO4, ALCAM, RRAGC, RNASE1, SLC12A2, TMBIM1, ANGPT1, FXR1, YPEL5, ALDH1A1, PIK3R3, STOM, EMC3, CCPG1,
PDLIM5, GDF15, INSIG1, SECISBP2L, CTSA, PERP, ADM, SC5D, LYPD1, ZSCAN31, TIGAR, TMEM41B, TALDO1, ACSL3, AKR1B10, CTSD, SAT1, LYN, DDR1, NEU1, CLDN10, TRPS1, MSRB1, FNDC3B, CHMP1B,
NCOA3, CBR1, DNAJB2, SESN1, CDKN1C, APOD, ELF4, MIR22HG, QPRT, ITGAV, LAMP2, CEMIP2, FGF13, GCLC, HMOX1, ITGA5, OSBPL10, CBLB, PIR, GABARAPL1, FAM13B, CD59, RRAGD, HSPA1A, CLU,
RAB8A, H1-2, COL11A1, TFPI, H2BC21, ABHD4, LCN2, TUBB2A, ZNF91, CPD, WSB1, DEFB1, SQSTM1, LOC100129361, MTSS1, ST6GAL1, IER5, MYO10, MAN1A1, BAMBI, CBR3, SLC7A11, AKR1C1, ZYX, COLEC12,
ERO1A, GABRE, SATB1, P4HA1, SWAP70, AKR1C2

Down-regulated or lower (189):
KIF18B, IMPDH2, LMNB2, TRIP13, PFKM, PCLAF, CDKN2C, NME1, TK1, TTK, TFDP1, PTTG1, NREP, NEK2, SRM, RFC2, MCM4, EREG, C1QBP, ASF1B, KIF4A, RFC3, MAD2L1, CENPU, CDT1,
MYBL2, CAV1, VCAN, IPO4, DUT, EZH2, RUVBL1, SRSF7, DTL, TFF1, UBE2S, GAL, MCM7, MYC, BUB1B, PRIM1, MKI67, CD320, ATAD2, PAICS, DNAAF5, BUB1, ANP32E, CDC25A, TRAP1,
PIMREG, DHFR, PLK4, CCNA2, KIF11, DNMT1, RANBP1, CDC6, NETO2, ACOT7, PRKDC, RNASEH2A, ASPM, ESPL1, LMNB1, POLD2, HMMR, TMPO, DACH1, DBF4, TSEN2, SLC25A15, MTHFD1, CENPF, NCAPG,
RBBP8, BCHE, CENPA, FOXM1, TCL1A, CIT, SMC2, IGF1, CDCA8, CHEK1, VRK1, NPM3, RFC5, APOBEC3B, MCM6, RAD51, DPYSL2, PBK, ITGB3BP, FAM216A, CCDC85B, TRMT5, SMC4, NPDC1, FANCI,
HMGB2, GINS1, KIF15, CETN3, RPA3, RRM2, NT5DC2, KIF20A, FXYD6, CDCA4, TACC3, PLEKHJ1, TFPI2, LTF, AKR7A2, TIMM13, CDCA3, SRSF6, BIRC5, DSCC1, HJURP, ECT2, FEN1, PDSS1, STMN1,
IGL, CDC45, TUBB, KIF23, HADH, CDK2, PSPH, SPC25, DLGAP5, MYB, NDC80, H2AZ2, POLE2, MCM3, TDP1, TOP2A, PAN2, CDKN3, NCAPG2, SPDL1, OIP5, NHP2, GINS2, PRC1, TYMS,
BRCA1, GTSE1, LDHB, MYBL1, UBE2C, CCND1, CKS2, PAFAH1B3, CAD, TPX2, CEP55, NR3C1, PLK1, CENPE, HNRNPAB, CDK1, ANO1, RACGAP1, MCM2, ETV1, ZWINT, MCM10, NOP16, CCNB1, FBXO5,
NUSAP1, F12, LUM, APEX1, YKT6, BDH1, CCNB2, CDC20, HELLS, CAMK2N1, SPARC, ENPP2, DEPDC1, HMGB1

Gene list: LJP006 LNCAP 24H-radicicol-10
